# CRCGN015_MCF10A.TP53.M_24H:O08

Organism: Homo sapiens
Source: Harmonizome dataset Carcinogenome Chemical Perturbation Carcinogenicity Signatures
Set type: small molecule perturbation
Association: gene-small molecule perturbation associations by differential expression of gene following small molecule perturbation
Measurement: gene expression by L1000 assay

indometacin 33.2 um perturbation at 24 h in MCF10A.TP53.M (Carcinogenome)

Increased expression (34):
- ADO (2-aminoethanethiol dioxygenase)
- RNF167 (ring finger protein 167)
- HMOX1 (heme oxygenase 1)
- FKBP14 (FKBP prolyl isomerase 14)
- ABHD4 (abhydrolase domain containing 4, N-acyl phospholipase B)
- BPHL (biphenyl hydrolase like)
- NRBF2 (nuclear receptor binding factor 2)
- ACAA1 (acetyl-CoA acyltransferase 1)
- DCUN1D4 (defective in cullin neddylation 1 domain containing 4)
- PRKCH (protein kinase C eta)
- COMP (cartilage oligomeric matrix protein)
- CHEK1 (checkpoint kinase 1)
- WIF1 (Wnt inhibitory factor 1)
- PCK2 (phosphoenolpyruvate carboxykinase 2, mitochondrial)
- RAB11FIP2 (RAB11 family interacting protein 2)
- NVL (nuclear VCP like)
- USP6NL (USP6 N-terminal like)
- DENND2D (DENN domain containing 2D)
- PDLIM1 (PDZ and LIM domain 1)
- UMOD (uromodulin)
- SLC12A1 (solute carrier family 12 member 1)
- EGF (epidermal growth factor)
- RASAL2 (RAS protein activator like 2)
- SCAP (SREBF chaperone)
- TLR2 (toll like receptor 2)
- ECM1 (extracellular matrix protein 1)
- THBS3 (thrombospondin 3)
- MUS81 (MUS81 structure-specific endonuclease subunit)
- LRP5 (LDL receptor related protein 5)
- SCAMP4 (secretory carrier membrane protein 4)
- KCNJ1 (potassium inwardly rectifying channel subfamily J member 1)
- SPATA7 (spermatogenesis associated 7)
- ZFP36L2 (ZFP36 like 2 zinc finger CCCH-type)
- SLC5A6 (solute carrier family 5 member 6)

Decreased expression (31):
HSPA1A, SLC35F2, DSG2, HSPA8, THAP11, XK, PPIC, CSTF2, MNAT1, SMAP1, RMDN1, DPM1, BASP1, CD320, PRAMEF26, GNG11, DEK, MAGEA10, COX6C, CAPZA2, CNTNAP1, SRSF3, AKAP12, EIF3E, RNF11,
TRIP4, ENY2, DDX46, PDCD10, SMURF2, VMP1
